Gene set: Rna Sequencing Human Monocytes GSE129935 1
Species: Homo sapiens
Database: Enrichr library RNAseq Automatic GEO Signatures Human
Study: GSE129935
Set type: genes differentially expressed between conditions of a GEO RNA-seq study

Up-regulated or higher (250):
AC024592.12 ADRM1 AKR7A2 ALDH3B1 ALDOA ALKBH7 ANTKMT APEH APRT ARF5 ARHGAP1 ARHGAP27 ARHGAP45 ARL2 ARL6IP4 ARPC1B ASB6 ATP13A2 ATP5F1D ATP5MC1 ATRAID B3GALT6 BBC3 BBLN BLOC1S4
BRMS1 C19orf53 C1QBP CAMK1 CCDC85B CCM2 CD79A CDC42EP4 CEBPA CEBPG CENPB CHPF2 CISD3 CORO1A COTL1 COX5A COX5B CTB-63M22.1 CYB561D1 CYC1 DDOST DEDD2 DNPH1 DPP7 DRAP1
DUSP23 DUSP7 EEFSEC EFNB1 EIF1AD EIF3G ELOF1 EMC6 FAM174C FAM32A FAM43A FAM78A FBL FBXL15 FBXW5 FEM1A FIBP FKBP8 FNDC10 G6PC3 GET3 GFER GFUS GLRX5 GNB2
GPAA1 GRPEL2 GSTP1 H2AX HDAC3 HGH1 HHEX HIGD2A HPS6 HSPBP1 IER5 IER5L IMP3 IMPDH1 IRF2BP1 IRF5 JMJD8 KIAA2013 KLHDC3 KTI12 LAGE3 LIMD2 LLGL1 LONP1 LRRC25
LSM10 LSM7 LTB MAP2K2 MAP4K2 MAPKAPK3 MBD3 MDH2 MFNG MICOS13 MPG MPND MRPL11 MRPL28 MRPL34 MRPL38 MRPL41 MRPS12 MRPS2 MRPS24 MRPS34 MYCL MZT2B NAA38 NAGPA
NCBP2AS2 NDUFA13 NDUFA7 NDUFB10 NDUFB7 NDUFS3 NDUFS8 NME3 NOL12 NSUN5P2 NT5C NUBP2 OXLD1 PABPC1 PDCD2 PDCD5 PFKL PFN1 PGLS PHB2 PHETA1 PIGS PITPNM1 PKN1 PLEKHJ1
PLEKHO1 PMVK PNPLA6 POLD1 POLDIP2 POP7 PPP1CA PPP1R18 PPP1R9B PRELID1 PSMC5 PSMD4 PSMG3 PYCARD R3HCC1 RBM15B RGS19 RHBDD3 RHOG RNF113A RNF220 RNPEPL1 RPL18A RPL35 RPLP2
RPS15 RPS19 RPS19BP1 RPS6KA4 RPUSD1 RPUSD2 SBF1 SCAND1 SDHAF1 SELENOH SF3A2 SF3B5 SH3BP1 SHMT2 SIPA1 SIVA1 SLC52A2 SLC61A1 SNAPC2 SNRPA SNX17 SOD1 SPSB3 SRM SSNA1
SSRP1 STARD7 STK11 STUB1 SUN2 TADA3 TBC1D10C TBCC TCF3 TEX261 TGFB1 THAP11 THAP7 THEM6 THOP1 TMEM203 TPI1 TPRN TRAPPC2L TRAPPC5 TRAPPC6A TRIM28 TSC22D4 TSR3 TUBB4B
TUBG1 TUSC2 TWF2 UBAC1 UBL4A UBL7 UNC119B UNC93B1 UQCC4 UQCRC1 USP5 VARS1 VMA22 VPS26B YIF1A ZDHHC12 ZNF296 ZNF408 ZNF524 ZNF574 ZNF581 ZNF689 ZNF777 ZNHIT2 ZNRD2

Down-regulated or lower (250):
FGD4, GIGYF2, ZFYVE26, SFPQ, YTHDC1, CTNNB1, NFYA, NFE2L2, SETD5, NIPBL, CEP170, GLUL, RP11-114M5.1, HECTD1, TNPO3, YTHDF3, TCTN2, EXOC3L2, UBR3, VPS13D, TRPS1, BRWD3, SECISBP2L, KAT6A, FNDC3A,
RELCH, CPEB4, RFC1, DYRK1A, RPRD2, FTO, DHX15, SEC24B, WDR47, PRRC2C, GMEB1, STRN3, ERN1, B4GALNT2, CDK13, PIK3CB, EP300, RNF121, CTB-50E14.5, ZBED6, BCL6, APC, ASXL2, PHIP, CCNH,
CDC73, HEATR5B, TET2, NDEL1, BRWD1, HELZ, LPIN2, EREG, SON, HECTD4, MYOM3, HUS1, DNAH17, EPG5, ZNF460, TMEM131, PLD1, ECPAS, GOLGB1, GDAP2, MED13, FNDC3B, LRRK2, UBE2H, SGMS1,
MGA, NCOA3, DCUN1D3, IGSF1, SRRM1, ATXN7, TREM1, WDR20, KPNA6, LCOR, TRMT10B, CRYBG3, ATRX, AFF4, SRRM2, WDFY3, HUWE1, REL, MCTP1, BAZ2B, USP24, HOOK3, MYO9A, PLCB1, SYAP1,
PHF3, QKI, WNK1, SLK, BRAF, FBXO42, GOLGA4, ABHD5, EEA1, SNX13, ATL3, ARHGAP26, ARNT, HYCC2, CDC40, ROCK1, TCP11L1, MAFK, CLASP1, AC092881.1, KMT2A, ITPR2, KDM5B, ALDH1A2, UBR1,
GPATCH8, KMT2C, TRIP12, SCAPER, NRDE2, SPICE1, BASP1, NOTCH2NLA, SMG1P3, PGCKA1, CREB5, ATF7, SCAF8, N4BP2, RLIM, PCF11, UBR4, CEP350, BIRC6, IVNS1ABP, UBXN7, NUMB, CFLAR, LINC01347, CCDC85C,
ACSL4, RSF1, ZEB2, UBR5, ARFGEF2, TAF1, JMJD1C, BPTF, DENND4A, STAU2, MUC21, DMXL2, PDE12, THADA, PPP1R12A, AAK1, GNA13, ECD, R3HCC1L, SPAG9, BOD1L1, DMXL1, CYTIP, CNOT4, SDCBP,
CDKL5, SMG1P4, NLRP3, ATF6, MXD1, ZNF236, LMBR1, ELF1, ZNF484, PHF20, AFF1, SMG1, NAMPT, SRGN, ANKHD1, VPS13B, ROCK2, CREB3L2, RALGAPB, SEC62, STRN, MIGA1, AKAP13, SETX, ZNF398,
ATF7IP, SLC49A4, SPOPL, GAPVD1, STK4, BDP1, WDR7, BBX, RCOR1, ITSN2, DCP1A, KMT2D, PDS5B, HIPK1, PARGP1, DCTN4, SEC24A, SETD2, SYNJ1, KDM5A, TAOK1, LRRC37A3, ANKRD17, CELF1, TMEM135,
TRIM33, SKIC3, NF1, KLF15, HMBOX1, TEC, PLXDC2, KIAA1328, PPIL4, RNF111, PROSER3, HELB, DYNC1LI2, FCAR, NIN, CDK12, TNRC6B, BTBD7, VNN3P, CXCL1, SLA, DENND4C, RBMS1, PJA2, SPATA13
